Organism: Homo sapiens
Source: Harmonizome dataset CMAP Signatures of Differentially Expressed Genes for Small Molecules
Set type: small molecule perturbation
Association: gene-small molecule associations by differential expression of gene following small molecule perturbation
Measurement: gene expression by microarray

Increased expression (100):
- ARVCF (ARVCF delta catenin family member)
- ARSB (arylsulfatase B)
- GLE1 (GLE1 RNA export mediator)
- UNC13B (unc-13 homolog B)
- SLC35F5 (solute carrier family 35 member F5)
- NTSR1 (neurotensin receptor 1)
- KYNU (kynureninase)
- CHD9 (chromodomain helicase DNA binding protein 9)
- GRSF1 (G-rich RNA sequence binding factor 1)
- NRCAM (neuronal cell adhesion molecule)
- SIK3 (SIK family kinase 3)
- HUS1 (HUS1 checkpoint clamp component)
- SLC6A6 (solute carrier family 6 member 6)
- ACADS (acyl-CoA dehydrogenase short chain)
- CRKL (CRK like proto-oncogene, adaptor protein)
- CEP164 (centrosomal protein 164)
- RHOD (ras homolog family member D)
- PSMF1 (proteasome inhibitor subunit 1)
- CSF2RA (colony stimulating factor 2 receptor subunit alpha)
- PDLIM2 (PDZ and LIM domain 2)
- CCDC106 (coiled-coil domain containing 106)
- PBXIP1 (PBX homeobox interacting protein 1)
- ATP6V1G2 (ATPase H+ transporting V1 subunit G2)
- RMND5B (required for meiotic nuclear division 5 homolog B)
- MAPRE2 (microtubule associated protein RP/EB family member 2)
- IDH3G (isocitrate dehydrogenase (NAD(+)) 3 non-catalytic subunit gamma)
- ERMAP (erythroblast membrane associated protein (Scianna blood group))
- LRFN4 (leucine rich repeat and fibronectin type III domain containing 4)
- PLA2G6 (phospholipase A2 group VI)
- NFRKB (nuclear factor related to kappaB binding protein)
- GMPR (guanosine monophosphate reductase)
- H3C8 (H3 clustered histone 8)
- GSDMB (gasdermin B)
- TRIM58 (tripartite motif containing 58)
- DDX31 (DEAD-box helicase 31)
- CPNE7 (copine 7)
- RPS6KA4 (ribosomal protein S6 kinase A4)
- GPATCH4 (G-patch domain containing 4 (gene/pseudogene))
- PRAMEF11 (PRAME family member 11)
- SLC15A3 (solute carrier family 15 member 3)
- NR3C2 (nuclear receptor subfamily 3 group C member 2)
- RHBDF2 (rhomboid 5 homolog 2)
- ADARB1 (adenosine deaminase RNA specific B1)
- SETD1A (SET domain containing 1A, histone lysine methyltransferase)
- SFI1 (SFI1 centrin binding protein)
- ADAMTS13 (ADAM metallopeptidase with thrombospondin type 1 motif 13)
- PTPN11 (protein tyrosine phosphatase non-receptor type 11)
- USP53 (ubiquitin specific peptidase 53)
- TRAPPC14 (trafficking protein particle complex subunit 14)
- PTGER3 (prostaglandin E receptor 3)
- ZMIZ2 (zinc finger MIZ-type containing 2)
- AP1S1 (adaptor related protein complex 1 subunit sigma 1)
- UBR4 (ubiquitin protein ligase E3 component n-recognin 4)
- MLANA (melan-A)
- SMAD3 (SMAD family member 3)
- MMP25 (matrix metallopeptidase 25)
- L3MBTL1 (L3MBTL histone methyl-lysine binding protein 1)
- XIAP (X-linked inhibitor of apoptosis)
- FBXL18 (F-box and leucine rich repeat protein 18)
- TSC22D3 (TSC22 domain family member 3)
- CEP41 (centrosomal protein 41)
- H4C5 (H4 clustered histone 5)
- AFDN (afadin, adherens junction formation factor)
- CATSPERZ (catsper channel auxiliary subunit zeta)
- CCSER2 (coiled-coil serine rich protein 2)
- GLRB (glycine receptor beta)
- COLQ (collagen like tail subunit of asymmetric acetylcholinesterase)
- CLOCK (clock circadian regulator)
- PAFAH2 (platelet activating factor acetylhydrolase 2)
- PLA2G7 (phospholipase A2 group VII)
- POLM (DNA polymerase mu)
- SIGLEC7 (sialic acid binding Ig like lectin 7)
- NR4A3 (nuclear receptor subfamily 4 group A member 3)
- KIAA0319L (KIAA0319 like)
- FLRT2 (fibronectin leucine rich transmembrane protein 2)
- RAD51B (RAD51 paralog B)
- CUX1 (cut like homeobox 1)
- TCN1 (transcobalamin 1)
- H6PD (hexose-6-phosphate dehydrogenase/glucose 1-dehydrogenase)
- CACNA1A (calcium voltage-gated channel subunit alpha1 A)
- SMURF1 (SMAD specific E3 ubiquitin protein ligase 1)
- STON1 (stonin 1)
- MAPK8IP1 (mitogen-activated protein kinase 8 interacting protein 1)
- ADGRA2 (adhesion G protein-coupled receptor A2)
- PLEKHM1 (pleckstrin homology and RUN domain containing M1)
- CAMSAP1 (calmodulin regulated spectrin associated protein 1)
- UPF3A (UPF3A regulator of nonsense mediated mRNA decay)
- PYGB (glycogen phosphorylase B)
- ZNF510 (zinc finger protein 510)
- FNTB (farnesyltransferase, CAAX box, subunit beta)
- HCFC1R1 (host cell factor C1 regulator 1)
- SPTAN1 (spectrin alpha, non-erythrocytic 1)
- BRF2 (BRF2 general transcription factor IIIB subunit)
- TNNT1 (troponin T1, slow skeletal type)
- TESMIN (testis expressed metallothionein like protein)
- SIKE1 (suppressor of IKBKE 1)
- USP34 (ubiquitin specific peptidase 34)
- MIR22HG (MIR22 host gene)
- ACSM3 (acyl-CoA synthetase medium chain family member 3)
- ACVR2A (activin A receptor type 2A)

Decreased expression (99):
- A1CF (APOBEC1 complementation factor)
- ACOX2 (acyl-CoA oxidase 2)
- ADAM23 (ADAM metallopeptidase domain 23)
- APH1B (aph-1B gamma-secretase subunit)
- ARHGEF10L (Rho guanine nucleotide exchange factor 10 like)
- ASPSCR1 (ASPSCR1 tether for SLC2A4, UBX domain containing)
- C11orf68 (chromosome 11 open reading frame 68)
- C1orf56 (chromosome 1 open reading frame 56)
- C5 (complement C5)
- CCDC71 (coiled-coil domain containing 71)
- CCL27 (C-C motif chemokine ligand 27)
- CDK6 (cyclin dependent kinase 6)
- CES3 (carboxylesterase 3)
- CHMP1A (charged multivesicular body protein 1A)
- CIC (capicua transcriptional repressor)
- CLN6 (CLN6 transmembrane ER protein)
- COL9A2 (collagen type IX alpha 2 chain)
- CRELD1 (CRELD disulfide isomerase 1)
- CYP17A1 (cytochrome P450 family 17 subfamily A member 1)
- DCUN1D2 (defective in cullin neddylation 1 domain containing 2)
- DENND1C (DENN domain containing 1C)
- DHRS11 (dehydrogenase/reductase 11)
- DNAJA4 (DnaJ heat shock protein family (Hsp40) member A4)
- DNAJC1 (DnaJ heat shock protein family (Hsp40) member C1)
- DUSP2 (dual specificity phosphatase 2)
- DUSP8 (dual specificity phosphatase 8)
- ECSIT (ECSIT signaling integrator)
- EMILIN2 (elastin microfibril interfacer 2)
- EXOSC1 (exosome component 1)
- FBXL7 (F-box and leucine rich repeat protein 7)
- FCGR1A (Fc gamma receptor Ia)
- FOXC1 (forkhead box C1)
- GLCE (glucuronic acid epimerase)
- GMIP (GEM interacting protein)
- GPR85 (G protein-coupled receptor 85)
- H1-4 (H1.4 linker histone, cluster member)
- H2BC10 (H2B clustered histone 10)
- H2BC17 (H2B clustered histone 17)
- HYAL3 (hyaluronidase 3)
- IFI6 (interferon alpha inducible protein 6)
- IFNA14 (interferon alpha 14)
- IPPK (inositol-pentakisphosphate 2-kinase)
- IRS1 (insulin receptor substrate 1)
- ITGA10 (integrin subunit alpha 10)
- KCNK5 (potassium two pore domain channel subfamily K member 5)
- KDM5C (lysine demethylase 5C)
- LAIR2 (leukocyte associated immunoglobulin like receptor 2)
- LIMD2 (LIM domain containing 2)
- LINS1 (lines homolog 1)
- LOC390998
- LZTR1 (leucine zipper like post translational regulator 1)
- LZTS3 (leucine zipper tumor suppressor family member 3)
- MAP6D1 (MAP6 domain containing 1)
- MAPKBP1 (mitogen-activated protein kinase binding protein 1)
- METTL2B (methyltransferase 2B, tRNA N3-cytidine)
- MUM1
- MX1 (MX dynamin like GTPase 1)
- MXD3 (MAX dimerization protein 3)
- NABP2 (nucleic acid binding protein 2)
- NCS1 (neuronal calcium sensor 1)
- NDE1 (nudE neurodevelopment protein 1)
- NPFFR1 (neuropeptide FF receptor 1)
- NRGN (neurogranin)
- NT5M (5',3'-nucleotidase, mitochondrial)
- OLR1 (oxidized low density lipoprotein receptor 1)
- OXCT2 (3-oxoacid CoA-transferase 2)
- PDLIM1 (PDZ and LIM domain 1)
- PFKFB4 (6-phosphofructo-2-kinase/fructose-2,6-biphosphatase 4)
- PLA2G15 (phospholipase A2 group XV)
- PLSCR4 (phospholipid scramblase 4)
- PROCR (protein C receptor)
- PSKH1 (protein serine kinase H1)
- RELB (RELB proto-oncogene, NF-kB subunit)
- RPL23AP32 (ribosomal protein L23a pseudogene 32)
- SCAMP4 (secretory carrier membrane protein 4)
- SEMA3G (semaphorin 3G)
- SHPK (sedoheptulokinase)
- SLC25A23 (solute carrier family 25 member 23)
- SMPD2 (sphingomyelin phosphodiesterase 2)
- STAG3L4 (STAG3 cohesin complex component like 4 (pseudogene))
- STARD13 (StAR related lipid transfer domain containing 13)
- STAT5A (signal transducer and activator of transcription 5A)
- SUPT5H (SPT5 homolog, DSIF elongation factor subunit)
- TAS2R10 (taste 2 receptor member 10)
- TBXAS1 (thromboxane A synthase 1)
- THRAP3 (thyroid hormone receptor associated protein 3)
- TIMP2 (TIMP metallopeptidase inhibitor 2)
- TPM3 (tropomyosin 3)
- TRAF1 (TNF receptor associated factor 1)
- TUT1 (terminal uridylyl transferase 1, U6 snRNA-specific)
- UAP1L1 (UDP-N-acetylglucosamine pyrophosphorylase 1 like 1)
- USB1 (U6 snRNA biogenesis phosphodiesterase 1)
- VPS33A (VPS33A core subunit of CORVET and HOPS complexes)
- XRCC1 (X-ray repair cross complementing 1)
- XRCC2 (X-ray repair cross complementing 2)
- ZC3H3 (zinc finger CCCH-type containing 3)
- ZMAT5 (zinc finger matrin-type 5)
- ZNF329 (zinc finger protein 329)
- ZNF862 (zinc finger protein 862)

Gene set: asiaticoside-2943
